ANO9
Homo sapiens, CM4AI KOLF21J CRISPRi Gene Perturbation Atlas, Harmonizome

Up-regulated genes (207):
ACTL10, ACTR3B, ADIPOQ, AFG3L2, AKR1C2, AMER2, AMIGO1, AMOT, ARHGAP15, ARHGAP36, ARHGAP40, ATF7IP2, AZIN2, BCL10, BPIFB1, BSPRY, BTNL8, C15orf62, C4orf54, CA5A, CCDC190, CD27, CD300LF, CD3E, CD96,
CELA3B, CETP, CFAP45, CFAP53, CFAP77, CFHR2, CHRNA1, CITED1, CLEC6A, CMC2, CXCL2, DDX4, DEFB108B, DEFB109B, DKK1, DMRT1, DMRTC1, DNASE1L2, EDN2, EDN3, ENTPD8, EPCIP, FAH, FAM156B, FAM90A26,
FASTKD2, FCN3, FOSB, FOXP3, FUT2, GALP, GARIN6, GBA2, GJB2, GJB4, GJB6, GLOD5, GLP2R, GPR12, GPR50, GPRASP3, GTF2H2C, HBZ, HES7, HOATZ, HOPX, HSPA6, IL17REL, IRAG2, IRF5,
IRX1, ITGB2, ITPKB, KBTBD3, KCNK2, KISS1, KLK11, KLK15, LCN1, LENEP, LEUTX, LHX2, LMBR1, LPA, LRCH1, LRRC32, LRRC43, LRRC72, LTB, MAB21L2, MAFG, MMP28, MORC1, MOV10L1, MT1H,
MT4, NCAM1, NPHS2, NTRK1, NUTM2B, NUTM2F, OOSP1, OPALIN, OR2A42, OR2L5, OR3A3, OR56B4, OXGR1, P2RX6, PAX8, PCDHGB1, PCDHGB5, PDE7B, PHF24, PIGZ, PLA1A, PLET1, PNPLA8, POLR1A, PPP1R16A,
PPP1R42, PROP1, PRR18, PRSS54, PRSS55, PSMA7, PTCHD3, PTCRA, PTGER2, PTP4A1, RAB40AL, RGS21, RHCG, RNF144A, RSL24D1, SAMD9, SELE, SELPLG, SEPTIN14, SERPINB10, SERPINF1, SFTA2, SGSM3, SHC4, SIDT1,
SIRPB1, SIRT5, SLC11A1, SLC12A3, SLC17A2, SLC35E4, SLC37A4, SLC39A12, SLC4A1, SLC6A2, SMIM43, SMIM5, SOWAHB, SOX14, SPMIP1, SPMIP10, SPRR2F, SRL, SSTR1, STMND1, STX1B, TAS2R13, TBPL2, TBX10, TEX48,
TEX53, TG, TGM3, TKTL1, TMEM215, TMEM256, TMEM270, TMPO, TOM1, TOMM7, TOPAZ1, TPRX1, TRPV6, TSC22D2, TTC36, UBAP2, UBXN10, UGT1A7, UGT2A1, VPS11, VSX2, VWA7, WDR97, WFDC13, WTIP,
XCR1, ZBTB10, ZKSCAN8, ZNF25, ZNF85, ZSCAN32, ZSCAN5A
